metitepine-5413
Homo sapiens, Harmonizome dataset CMAP Signatures of Differentially Expressed Genes for Small Molecules

Set type: small molecule perturbation
Association: gene-small molecule associations by differential expression of gene following small molecule perturbation
Measurement: gene expression by microarray

Increased expression (99):
POLM DUSP4 H4C4 A2M CCDC28B ZNF419 RAB5B ASAP3 LINC03124 CAMK2G NR3C1 RNMT KIF3C MINDY3 MYL4 KLHL24 FOS N4BP3 EGR1 CDC14B GHRHR HCN4 PLD1 ETV1 PLEKHO2
MTCP1 LPIN1 CEACAM6 NR4A1 MVD NAV2 MAST3 FFAR2 HERC5 PLCB1 ARTN GM2A PLAU PIGC PAFAH2 ATF6B ZNF771 KCNJ4 ISG20 CD47 DRD5 INSIG1 EGR3 JUN TEX14
IFIT1 HCAR3 BLTP3B IFIT5 SLC7A11 DNAJB5 SELL MAFF IRS2 FHIT APOC1 HOXA2 SRP72 MEG3 HOXB6 RARB PRDX2 FHL5 CLCN7 CROCC GLYR1 FLOT1 TLR2 ATF3 DTNA
NEK9 SHANK2 OR10J1 BHLHE40 SLC6A6 BMP5 TREX1 MUC3B KCNQ2 DNAJC12 CCNG2 SGCB TGFBR1 CYP2A7 CFLAR AP5Z1 SLCO4C1 CGA C1orf105 CEMIP ITGB1BP2 STUM MST1L CHST2

Decreased expression (99):
- A4GALT (alpha 1,4-galactosyltransferase (P1PK blood group))
- ACTL8 (actin like 8)
- AEBP1 (AE binding protein 1)
- AKR1B10 (aldo-keto reductase family 1 member B10)
- ANKEF1 (ankyrin repeat and EF-hand domain containing 1)
- APLP1 (amyloid beta precursor like protein 1)
- ARL15 (ARF like GTPase 15)
- BST2 (bone marrow stromal cell antigen 2)
- C1QTNF3 (C1q and TNF related 3)
- C5 (complement C5)
- CAMTA1 (calmodulin binding transcription activator 1)
- CCDC85C (coiled-coil domain containing 85C)
- CD8A (CD8 subunit alpha)
- CES3 (carboxylesterase 3)
- CFAP44 (cilia and flagella associated protein 44)
- CFD (complement factor D)
- CHST11 (carbohydrate sulfotransferase 11)
- CUEDC1 (CUE domain containing 1)
- CUZD1 (CUB and zona pellucida like domains 1)
- CYP4F11 (cytochrome P450 family 4 subfamily F member 11)
- DENND2B (DENN domain containing 2B)
- DGAT1 (diacylglycerol O-acyltransferase 1)
- DNAJB2 (DnaJ heat shock protein family (Hsp40) member B2)
- DOCK1 (dedicator of cytokinesis 1)
- DOCK4 (dedicator of cytokinesis 4)
- DZANK1 (double zinc ribbon and ankyrin repeat domains 1)
- ELOA2 (elongin A2)
- EPHX2 (epoxide hydrolase 2)
- ESRP2 (epithelial splicing regulatory protein 2)
- EYA2 (EYA transcriptional coactivator and phosphatase 2)
- FAM204A (family with sequence similarity 204 member A)
- FBXL6 (F-box and leucine rich repeat protein 6)
- GNG7 (G protein subunit gamma 7)
- GRTP1 (growth hormone regulated TBC protein 1)
- GTF3C5 (general transcription factor IIIC subunit 5)
- H3C8 (H3 clustered histone 8)
- IFI27 (interferon alpha inducible protein 27)
- IGSF1 (immunoglobulin superfamily member 1)
- IGSF6 (immunoglobulin superfamily member 6)
- INPP5J (inositol polyphosphate-5-phosphatase J)
- KAT2A (lysine acetyltransferase 2A)
- KRT13 (keratin 13)
- KRT15 (keratin 15)
- LDAF1 (lipid droplet assembly factor 1)
- LOC202181
- MACO1 (macoilin 1)
- MAMLD1 (mastermind like domain containing 1)
- MAPK12 (mitogen-activated protein kinase 12)
- MRPL41 (mitochondrial ribosomal protein L41)
- MYO1F (myosin IF)
- MYOZ3 (myozenin 3)
- NACA2 (nascent polypeptide associated complex subunit alpha 2)
- NDOR1 (NADPH dependent diflavin oxidoreductase 1)
- NFKBIL1 (NFKB inhibitor like 1)
- NHEJ1 (non-homologous end joining factor 1)
- NME5 (NME/NM23 family member 5)
- NOL10 (nucleolar protein 10)
- NOL6 (nucleolar protein 6)
- NT5DC3 (5'-nucleotidase domain containing 3)
- OLFML2A (olfactomedin like 2A)
- OR7E47P (olfactory receptor family 7 subfamily E member 47 pseudogene)
- PDK1 (pyruvate dehydrogenase kinase 1)
- PLEKHM2 (pleckstrin homology and RUN domain containing M2)
- PYCR3 (pyrroline-5-carboxylate reductase 3)
- QPCT (glutaminyl-peptide cyclotransferase)
- RAB3IL1 (RAB3A interacting protein like 1)
- RECQL4 (RecQ like helicase 4)
- RNF126P1 (ring finger protein 126 pseudogene 1)
- RNF39 (ring finger protein 39)
- SAYSD1 (SAYSVFN motif domain containing 1)
- SEMA4D (semaphorin 4D)
- SERPINA5 (serpin family A member 5)
- SLC20A2 (solute carrier family 20 member 2)
- SLC8B1 (solute carrier family 8 member B1)
- SLC9A1 (solute carrier family 9 member A1)
- SPACA9 (sperm acrosome associated 9)
- SPRY2 (sprouty RTK signaling antagonist 2)
- SRD5A3 (steroid 5 alpha-reductase 3)
- TAOK1 (TAO kinase 1)
- TGFB1I1 (transforming growth factor beta 1 induced transcript 1)
- TLR5 (toll like receptor 5)
- TMEM120B (transmembrane protein 120B)
- TMEM212 (transmembrane protein 212)
- TNS2 (tensin 2)
- TOP6BL (TOP6B like initiator of meiotic double strand breaks)
- TPST2 (tyrosylprotein sulfotransferase 2)
- TRIM36 (tripartite motif containing 36)
- TRPC5 (transient receptor potential cation channel subfamily C member 5)
- TRPM4 (transient receptor potential cation channel subfamily M member 4)
- TUBA3C (tubulin alpha 3c)
- UNC119 (unc-119 lipid binding chaperone)
- USP20 (ubiquitin specific peptidase 20)
- YIF1B (Yip1 interacting factor homolog B, membrane trafficking protein)
- YJU2B (YJU2 splicing factor homolog B)
- ZBTB44 (zinc finger and BTB domain containing 44)
- ZDHHC14 (zDHHC palmitoyltransferase 14)
- ZNF282 (zinc finger protein 282)
- ZNF324 (zinc finger protein 324)
- ZNF551 (zinc finger protein 551)
